Set: Erythromycin_CHP-212
Species: Homo sapiens
Database: Harmonizome dataset Tahoe Therapeutics Tahoe 100M Perturbation Atlas
Description: Erythromycin perturbation in CHP-212 cell line (Tahoe Therapeutics)
Set type: drug perturbation
Association: gene-drug perturbation associations by differential expression of gene following drug perturbation
Measurement: gene expression by RNA-seq

Increased expression (100):
AKAP12, VGF, VCL, GOLGA4, HSP90AB1, SEPTIN9, LPIN1, TIMP2, BNIP3, NFE2L1, TIMP3, NCOR2, ANTXR1, EGR1, RPS2, RARA, PGAM4, SLC6A6, RBM33, PDE8A, PRRC2C, DHX40, HNRNPDL, HSPA8, SREBF2,
PFKFB3, AP3B1, PIBF1, RPS6, PCBP2, PSME4, HNRNPA1, EEF1A1, CTNND1, BRD4, ZMIZ1, PDGFRB, EIF4B, BAZ2A, IGFBP4, ANKS1A, BRAF, FAM13B, VIRMA, PPP1R15A, CTNNB1, RARS1, PLAT, NAP1L1, MIDEAS,
KDM5C, ARID4A, MYCN, SCARB1, MMP2, CREB3L2, HDAC5, SRRM2, BCLAF1, HMGB2, NPM1, MYO1E, BHLHE40, ASH1L, TPM3, RPL4, ZNF146, POFUT4, MPRIP, RPL5, TRA2A, FAM219A, KDM3B, TNRC6B, EZR,
ATN1, CD99, TGFB1, MDK, SSBP3, NFAT5, EXT1, MBTD1, TERF2IP, ZFP36, PRP4K, SFTPA2, GOLPH3, TMF1, BNIP3L, CCNL1, MAB21L2, BRD2, GOLGB1, CADM1, SBF2, SNX2, TPI1, UBA6, IGFBP5

Decreased expression (100):
DDX1, SYT1, PCDH9, RPS24, NALF1, RBMS3, SCN9A, RPL35A, HSPA5, MAP1B, LSAMP, RPLP1, NAMPT, MEIS2, SOS1, RPL19, RPL23, P4HB, ADGRG6, FMN1, HSP90B1, VIM, LRFN5, RPL31, CD36,
ZBTB20, RPLP0, FAM13A, HNRNPA2B1, HSP90AA1, LINGO2, RPL34, DTNA, RAD21, HAND2, CSDE1, AHNAK, BIRC6, PTPRD, CADM2, UBR5, FAM162A, IFI16, TPT1, TRIB2, PDIA3, ZNF804A, HIF1A, KLHL13, BPTF,
SCD, RPL38, CACNA2D1, RPS5, NF1, MED13, NCAM2, CDH10, SLC25A36, COL3A1, XPR1, DDX5, TPST1, PLEKHA5, GPBP1, ACTG1, ANKS1B, RAP1B, RPL27, VPS13B, UNC5C, WDR26, RPS11, VDAC1, ZNF609,
NME2, PTK2, ROBO2, LAMC1, DNAH14, C1orf21, LUM, ITPR2, WDR45B, CACNB2, PRKDC, SENP6, MDGA2, RPS8, EYA1, HMBOX1, GNA13, SLC38A2, NRG1, RBMX, FNDC3B, DST, CCT6A, TAF1D, ERO1A
